Gene set: APTO-253_SK-MEL-2
Species: Homo sapiens
Database: Harmonizome dataset Tahoe Therapeutics Tahoe 100M Perturbation Atlas
Description: APTO-253 perturbation in SK-MEL-2 cell line (Tahoe Therapeutics)
Set type: drug perturbation
Association: gene-drug perturbation associations by differential expression of gene following drug perturbation
Measurement: gene expression by RNA-seq

Increased expression (100):
- FMN1 (formin 1)
- NRG3 (neuregulin 3)
- NLGN1 (neuroligin 1)
- GBE1 (1,4-alpha-glucan branching enzyme 1)
- RUNX1 (RUNX family transcription factor 1)
- ICAM1 (intercellular adhesion molecule 1)
- CCND1 (cyclin D1)
- HDAC9 (histone deacetylase 9)
- DST (dystonin)
- MSN (moesin)
- NOTCH2 (notch receptor 2)
- SIPA1L1 (signal induced proliferation associated 1 like 1)
- ANGPTL4 (angiopoietin like 4)
- RAD51B (RAD51 paralog B)
- EEF2 (eukaryotic translation elongation factor 2)
- NDRG1 (N-myc downstream regulated 1)
- IGFBP3 (insulin like growth factor binding protein 3)
- PITPNC1 (phosphatidylinositol transfer protein cytoplasmic 1)
- NAV2 (neuron navigator 2)
- MDGA2 (MAM domain containing glycosylphosphatidylinositol anchor 2)
- ABL2 (ABL proto-oncogene 2, non-receptor tyrosine kinase)
- POTEF (POTE ankyrin domain family member F)
- AGAP1 (ArfGAP with GTPase domain, ankyrin repeat and PH domain 1)
- PHLDA1 (pleckstrin homology like domain family A member 1)
- PKM (pyruvate kinase M1/2)
- MT2A (metallothionein 2A)
- FLNA (filamin A)
- PFKFB4 (6-phosphofructo-2-kinase/fructose-2,6-biphosphatase 4)
- TXNRD1 (thioredoxin reductase 1)
- PLOD2 (procollagen-lysine,2-oxoglutarate 5-dioxygenase 2)
- RNF213 (ring finger protein 213)
- HSP90AA1 (heat shock protein 90 alpha family class A member 1)
- SVIL (supervillin)
- ATXN1 (ataxin 1)
- LINGO2 (leucine rich repeat and Ig domain containing 2)
- GRID2 (glutamate ionotropic receptor delta type subunit 2)
- RASAL2 (RAS protein activator like 2)
- ENO1 (enolase 1)
- PDE4D (phosphodiesterase 4D)
- SFTPA2 (surfactant protein A2)
- ZBTB20 (zinc finger and BTB domain containing 20)
- HDAC4 (histone deacetylase 4)
- EIF4G1 (eukaryotic translation initiation factor 4 gamma 1)
- FHIT (fragile histidine triad diadenosine triphosphatase)
- CTSB (cathepsin B)
- PTPRG (protein tyrosine phosphatase receptor type G)
- ETV6 (ETS variant transcription factor 6)
- NAALADL2 (N-acetylated alpha-linked acidic dipeptidase like 2)
- MYCBP2 (MYC binding protein 2)
- MACF1 (microtubule actin crosslinking factor 1)
- FLNB (filamin B)
- SERPINA3 (serpin family A member 3)
- IFI44L (interferon induced protein 44 like)
- OSBPL10 (oxysterol binding protein like 10)
- ADAR (adenosine deaminase RNA specific)
- EEF1A1 (eukaryotic translation elongation factor 1 alpha 1)
- ASAP1 (ArfGAP with SH3 domain, ankyrin repeat and PH domain 1)
- RANGAP1 (Ran GTPase activating protein 1)
- SEPTIN9 (septin 9)
- KDM4C (lysine demethylase 4C)
- FGGY (FGGY carbohydrate kinase domain containing)
- FAM219A (family with sequence similarity 219 member A)
- ZBTB38 (zinc finger and BTB domain containing 38)
- MCL1 (MCL1 apoptosis regulator, BCL2 family member)
- LPP (LIM domain containing preferred translocation partner in lipoma)
- GPRC5A (G protein-coupled receptor class C group 5 member A)
- DCBLD2 (discoidin, CUB and LCCL domain containing 2)
- UBASH3B (ubiquitin associated and SH3 domain containing B)
- SERPINE1 (serpin family E member 1)
- HIVEP2 (HIVEP zinc finger 2)
- PLSCR1 (phospholipid scramblase 1)
- RPL3 (ribosomal protein L3)
- OPHN1 (oligophrenin 1)
- SUMF1 (sulfatase modifying factor 1)
- CD44 (CD44 molecule (IN blood group))
- FOXP1 (forkhead box P1)
- WWOX (WW domain containing oxidoreductase)
- SETBP1 (SET binding protein 1)
- WNK1 (WNK lysine deficient protein kinase 1)
- CSMD3 (CUB and Sushi multiple domains 3)
- IFIT3 (interferon induced protein with tetratricopeptide repeats 3)
- BICD1 (BICD cargo adaptor 1)
- GALNT2 (polypeptide N-acetylgalactosaminyltransferase 2)
- ASAP2 (ArfGAP with SH3 domain, ankyrin repeat and PH domain 2)
- IGF1R (insulin like growth factor 1 receptor)
- ACTN4 (actinin alpha 4)
- SAMD9 (sterile alpha motif domain containing 9)
- SOX6 (SRY-box transcription factor 6)
- MYH9 (myosin heavy chain 9)
- NPAS2 (neuronal PAS domain protein 2)
- MACROD2 (mono-ADP ribosylhydrolase 2)
- CYB5R3 (cytochrome b5 reductase 3)
- EIF2AK2 (eukaryotic translation initiation factor 2 alpha kinase 2)
- ASPH (aspartate beta-hydroxylase)
- IMMP2L (inner mitochondrial membrane peptidase subunit 2)
- SON (SON DNA and RNA binding protein)
- CD59 (CD59 molecule (CD59 blood group))
- PCBP2 (poly(rC) binding protein 2)
- TANC2 (tetratricopeptide repeat, ankyrin repeat and coiled-coil containing 2)
- TAPBP (TAP binding protein)

Decreased expression (100):
- HSPA5 (heat shock protein family A (Hsp70) member 5)
- VIM (vimentin)
- LSAMP (limbic system associated membrane protein)
- SERPINE2 (serpin family E member 2)
- HSP90B1 (heat shock protein 90 beta family member 1)
- RPS3 (ribosomal protein S3)
- FN1 (fibronectin 1)
- GOLGA4 (golgin A4)
- PTMA (prothymosin alpha)
- NAMPT (nicotinamide phosphoribosyltransferase)
- NAP1L1 (nucleosome assembly protein 1 like 1)
- TPT1 (tumor protein, translationally-controlled 1)
- GARS1 (glycyl-tRNA synthetase 1)
- CXCL8 (C-X-C motif chemokine ligand 8)
- ARL6IP1 (ARL6 interacting reticulophagy regulator 1)
- PABPC1 (poly(A) binding protein cytoplasmic 1)
- EIF1 (eukaryotic translation initiation factor 1)
- FTL (ferritin light chain)
- AKT3 (AKT serine/threonine kinase 3)
- SREBF2 (sterol regulatory element binding transcription factor 2)
- RPS6 (ribosomal protein S6)
- SPAG9 (sperm associated antigen 9)
- QKI (QKI, KH domain containing RNA binding)
- ZFAND3 (zinc finger AN1-type containing 3)
- CLINT1 (clathrin interactor 1)
- RAD21 (RAD21 cohesin complex component)
- CSDE1 (cold shock domain containing E1)
- TRIM33 (tripartite motif containing 33)
- SETD5 (SET domain containing 5)
- TAX1BP1 (Tax1 binding protein 1)
- LCORL (ligand dependent nuclear receptor corepressor like)
- RPL37A (ribosomal protein L37a)
- RPL35A (ribosomal protein L35a)
- ST13 (ST13 Hsp70 interacting protein)
- RPS24 (ribosomal protein S24)
- USP3 (ubiquitin specific peptidase 3)
- WSB1 (WD repeat and SOCS box containing 1)
- RPS6KC1 (ribosomal protein S6 kinase C1)
- CANX (calnexin)
- RPLP1 (ribosomal protein lateral stalk subunit P1)
- NPM1 (nucleophosmin 1)
- OGA (O-GlcNAcase)
- SLC39A11 (solute carrier family 39 member 11)
- SLC25A36 (solute carrier family 25 member 36)
- PMEL (premelanosome protein)
- CHD1 (chromodomain helicase DNA binding protein 1)
- KDM3A (lysine demethylase 3A)
- RAB7A (RAB7A, member RAS oncogene family)
- ABI1 (abl interactor 1)
- MORF4L2 (mortality factor 4 like 2)
- NUCKS1 (nuclear casein kinase and cyclin dependent kinase substrate 1)
- RPL11 (ribosomal protein L11)
- ZFAND6 (zinc finger AN1-type containing 6)
- ACTG1 (actin gamma 1)
- GAPDH (glyceraldehyde-3-phosphate dehydrogenase)
- RACK1 (receptor for activated C kinase 1)
- MATR3 (matrin 3)
- ERO1A (endoplasmic reticulum oxidoreductase 1 alpha)
- RBPJ (recombination signal binding protein for immunoglobulin kappa J region)
- CA8 (carbonic anhydrase 8 (inactive))
- RBMS3 (RNA binding motif single stranded interacting protein 3)
- RPL12 (ribosomal protein L12)
- LDHA (lactate dehydrogenase A)
- RPL23 (ribosomal protein L23)
- CTTN (cortactin)
- RLF (RLF zinc finger)
- MSI2 (musashi RNA binding protein 2)
- RPS12 (ribosomal protein S12)
- ANKRD11 (ankyrin repeat domain 11)
- SBF2 (SET binding factor 2)
- EIF3E (eukaryotic translation initiation factor 3 subunit E)
- WAC (WW domain containing adaptor with coiled-coil)
- NGLY1 (N-glycanase 1)
- IARS1 (isoleucyl-tRNA synthetase 1)
- CALM1 (calmodulin 1)
- MAGI3 (membrane associated guanylate kinase, WW and PDZ domain containing 3)
- RPS8 (ribosomal protein S8)
- HSP90AB1 (heat shock protein 90 alpha family class B member 1)
- RPL31 (ribosomal protein L31)
- ANLN (anillin, actin binding protein)
- RHEB (Ras homolog, mTORC1 binding)
- TUBB (tubulin beta class I)
- RPS16 (ribosomal protein S16)
- CTNNB1 (catenin beta 1)
- TTC3 (tetratricopeptide repeat domain 3)
- ARHGAP5 (Rho GTPase activating protein 5)
- PTGES3 (prostaglandin E synthase 3)
- VDAC1 (voltage dependent anion channel 1)
- HELZ (helicase with zinc finger)
- KAZN (kazrin, periplakin interacting protein)
- TENM1 (teneurin transmembrane protein 1)
- PPFIA1 (PPFI scaffold protein A1)
- COPB2 (coat protein complex I subunit beta 2)
- OLA1 (Obg like ATPase 1)
- RSL1D1 (ribosomal L1 domain containing 1)
- PUM2 (pumilio RNA binding family member 2)
- TFG (trafficking from ER to golgi regulator)
- MAP1LC3B (microtubule associated protein 1 light chain 3 beta)
- MAP4 (microtubule associated protein 4)
- TMEM263 (transmembrane protein 263)
